Set: CPC013 A375 6H-BRD-A75931230-10.0
Species: Homo sapiens
Database: Enrichr library LINCS L1000 Chem Pert
Set type: genes differentially expressed after treatment with a drug or compound
Resource: https://clue.io/

Up-regulated or higher (74):
ABR ACTL7A AKAP8L ALDOB AMZ2 ANKRD12 ANXA2P1 APOB APOE ARHGAP19 ARHGAP22 ASPN BMP7 C11ORF48 CACNA1D CAPRIN1 CCDC144A CCHCR1 CD81 CDHR1 CDK10 CEP76 CEP97 CFAP68 CGGBP1
CLN3 CTF1 DENR DMAC2L DNAJB4 DTNA ECEL1 EP300 ERAP1 ERLIN1 FBXO24 GAPDH GAR1 GBE1 GNAI2 GPR65 GRB10 GYS1 HLTF HNRNPH2 HSP90B1 HSPH1 IFNA2 IGHM IL27RA
KIF5C KLHL35 LHX1 MAN2B1 MAP2K2 MEIS3P1 MELK MLN MT1G MTMR7 NBR1 NCR3 NPRL3 PLS1 PMM2 PRAF2 PTK2B PWP1 RAD50 SOS2 SOX11 SYNGR3 TMEM258 TSPAN3

Down-regulated or lower (33):
EFHD1 FOXG1 CTTN HTR3A LDHC HNRNPL NRSN2 ATG12 HFE GTF2E2 ADK ASIC2 H4C4 COPZ1 PTPRC LINC01565 NUBP2 NEU2 PROM1 APOA1 BAHCC1 CD3E FOLH1 NRTN PYY
SRCAP CPSF7 LAMB4 HLA-DMA KCTD14 COPZ2 CDKN1A PPIL2
